Transcriptome Analysis Lung Epithelial GSE83991 2
Mus musculus, Enrichr library RNAseq Automatic GEO Signatures Mouse

Study: GSE83991
Set type: genes differentially expressed between conditions of a GEO RNA-seq study

Up-regulated or higher (250):
Tjp3, Scgb3a2, Mecom, Sec14l3, St14, Krt8, Baiap2, Nceh1, Ascc2, Esrp2, Lzts3, Dsp, Lmo7, Mfap3l, Cd14, Aldh3a1, Ezr, Gprc5a, Muc4, Myo5b, Patj, Qsox1, Stard10, Slc22a23, Il18r1,
Abcc3, Zfp7, Myo5c, Sytl2, Tpd52, Yipf6, Bltp3b, Hk1, Fhdc1, Pgrmc1, Vars1, Smarca4, Cdcp1, Dcxr, Fuca2, Met, Adh7, Edem2, Slc15a2, Gfpt1, Baiap2l1, Wwc1, Adgrg1, Ptprf, Gabrp,
Lap3, Steap2, Muc1, Cdh1, Acss1, Sgms2, Bcl6, Sack1h, Bex3, Gdpd1, Rab15, Rab11fip1, Sod1, Gramd2b, Atp1a1, Ptpn13, Idh1, Eps8l2, Clic6, Cracr2b, Pgap2, Clcn3, Sec14l1, Hs3st3b1, Atp1b1,
Slc35c1, Gna14, Spint2, Aldh1a7, Plxnb1, Il13ra1, Fmo3, Ahcyl2, Lrba, Bkgd, Prkab1, Foxa1, Hid1, Slc16a11, F3, Chad, Idh2, Ccnd1, Emb, Rap1gap, Acsl1, F11r, Krt19, Nans, Eya2,
Ildr1, Fgf1, Clip4, Slc12a7, Gsta4, Plekhb2, Ide, Cbr1, Sdc1, Lyz2, Lgr6, Pygb, Epcam, Ehf, Pglyrp1, Slc25a10, Reg3g, Sipa1l3, Pkp4, Cep170b, Acsf2, Prkar2b, Lypd2, Cd24a, Tubb4b,
Celsr1, Nkx2-1, Pcx, Larp4b, Miga1, Tuba4a, Pkp2, Erbb2, Pgd, Muc16, Niban2, Sgk1, Cadps2, Lsr, Esrp1, Ca8, AU021092, Rdh10, St3gal5, Pon3, Mal2, Gclc, Slc35a3, Cgn, Scnn1a,
Tacstd2, Galnt7, Epas1, Flnb, Nhsl3, Irf6, Rhpn2, Muc5b, Tmbim6, Tmprss2, Cep85, Cbr2, Cyp2f2, Mob1b, Prdx6, Dennd11, Arhgef28, Entpd5, Arhgef16, Krt7, Cab39l, Perp, Epb41l4b, Mgat3, Msln,
Arl4c, Elapor1, Tst, Wfdc2, Gipc2, Alas1, Sult1d1, Map7, Aqp5, Gsto1, Chd9, Me1, Bpifb1, Net1, Slc44a4, Tmc4, Sec23b, Slc45a3, Gpd1l, Pigr, Vill, Cracdl, Tyro3, Pgm2l1, Cldn7,
Nherf1, Galm, P2rx4, Por, Ltf, Msi2, Traf4, Golga4, Ripk4, Zfp608, Abcc1, Vapa, Mlph, Mob3b, Lmtk2, Itpr3, AA986860, Kif21a, Grhl2, Myh14, Limk2, Scgb3a1, Atp6v1b2, Prdx1, Iqgap2,
Fam3c, Ano1, Mtus1, Sfn, Isg20, Slc25a5, Llgl2, Tsc22d1, Cxadr, Rfk, Tceal9, Sftpd, Golm1, Nedd4l, St8sia6, Pon1, Aox3, Rbbp7, Krt18, Osr2, Cmas, Cyp2a5, Atp13a5, Bpifa1, Plagl2

Down-regulated or lower (249):
2310022B05Rik, Abca8a, Ablim1, Ablim3, Ace, Acta2, Adamts10, Adamts2, Adamts5, Adamts1, Adamtsl5, Adarb1, Aebp1, Agpat4, Akap12, Antxr1, Antxr2, Apoe, Arap1, Arhgef10, Arhgef25, Arhgef40, Arrb1, Art4, Asap1, Atf5,
Atp1a2, Atp8b2, Axl, Bgn, Bicc1, Bmp1, C1ra, C1s1, C3, C4b, Cald1, Calu, Camk2d, Cd302, Cd34, Cd81, Cdc42bpa, Cerk, Cfh, Chpf, Ckb, Clec11a, Clec3b, Clic4, Cmtm3,
Col14a1, Col16a1, Col18a1, Col4a1, Colec12, Cped1, Cpq, Crtap, Csf1, Csrp1, Ctsl, Cyp27a1, Cyth3, Dcn, Ddr2, Dkk3, Dmpk, Dse, Ecm2, Eeig2, Efemp2, Ehd2, Emilin1, Entpd1, Entpd2,
Epb41l2, Fam20a, Fblim1, Fbln1, Fbn1, Fcgrt, Fgf2, Fgfr1, Fkbp10, Fkbp7, Fkbp9, Flna, Flt3l, Fn1, Fndc1, Fstl1, Fyn, Fzd1, Fzd2, Gas6, Gas7, Gbp2, Gpc3, Gpm6b, Gpx3,
Grb10, Grk5, Gsn, Gyg1, Heg1, Heyl, Hmcn1, Hspg2, Htra3, Icosl, Igfbp4, Igfbp7, Igsf10, Igsf3, Il11ra1, Ism1, Itga9, Jcad, Kank2, Klhl13, Lama4, Lamb1, Lamb2, Lamc1, Lgmn,
Limch1, Lims1, Lix1l, Loxl1, Lpar1, Lrp1, Ltbp1, Ltbp3, Ltbp4, Macf1, Man2a1, Man2a2, Map3k20, Map4, Marcks, Medag, Mical1, Mmp14, Mmp2, Msn, Msrb3, Mxra7, Mxra8, Myadm, Myh10,
Myh11, Nav1, Ndn, Ndrg2, Niban1, Nrp1, Nt5dc2, Ntn1, Numbl, Oaf, Olfml2b, Olfml3, P3h1, P3h3, Palld, Pamr1, Parp3, Pcolce, Pdlim7, Pear1, Pfkfb3, Phldb1, Pid1, Pim1, Plac9,
Plat, Plpp1, Plpp3, Plscr4, Plxdc2, Pmepa1, Poglut3, Prex2, Pkd2, Pros1, Ptch1, Ptgfrn, Ptprd, Rab34, Rap2a, Rbp1, Rcn1, Rgl1, Rhoj, Rnase4, Rras, Scara5, Scn7a, Scpep1, Sdc2,
Selenom, Selenop, Septin8, Serpine2, Serpinf1, Serping1, Serpinh1, Sfrp1, Sgce, Sh3bp5, Slc29a1, Slc43a3, Smoc2, Smtn, Xdh, Sparc, Spock2, Sptbn1, Sspn, St3gal2, Stard13, Sulf1, Syde1, Tagln, Tbx2,
Tcf4, Tgfb1i1, Tgfb3, Tgfbr2, Tgfbr3, Thbd, Thbs3, Thra, Timp2, Tmcc3, Tmsb10, Tnxb, Tpm2, Tpst1, Tspan4, Tspan5, Tubb6, Vat1, Vim, Wipf1, Zcchc24, Zeb1, Zeb2
